N-Nitrosodiethylamine-34 mg/kg in Saline-Rat-Bone marrow-5d
Rattus norvegicus, Enrichr library DrugMatrix

Set type: genes differentially expressed in rat or human cells and tissues after a compound
Resource: https://ntp.niehs.nih.gov/drugmatrix/

Up-regulated or higher (274):
Immt, Emc10, Tomm22, Prps1, Nme2, Lsm14a, Rassf5, Haus4, Cfl1, Cdc42, Anxa1, Fcna, Rps11, Mpnd, Ptdss1, Gstp1, Pum3, Atg12, Rps6, Ndufa5, Mknk1, Vdac2, Zfand6, Baz1b, Myo9b,
Clns1a, Hmgn3, Cdkn2c, Ahcy, Mier1, Son, Cxxc5, Dusp7, Clp1, Zfp36l2, Thada, Fcgrt, Pan3, Rab11a, Cxcl12, Mta2, Stt3b, Racgap1, Phb2, Ppp1cb, Clk4, Cd2bp2, Bpgm, Arhgef3, Hnrnpk,
Nup93, Marcks, Diaph1, C1qa, Ankrd10, Cdv3l1, Fgl2, Uhrf2, Sod1, Dnpep, Stmn1, Rpl23, C1qbp, Hprt1, Mgst1, Rbm10, Tardbp, Incenp, Sdcbp, Cib1, Cggbp1, Pcbp1, Chchd3, Ap2m1, Nup210,
Ncoa1, Rnf10, Polr2g, Prr13, Mkrn1, Arhgef18, Bzw2, Selenof, Psma6, Slc30a9, Pacc1, Xpo1, Sf3b3, Acsl4, Gpbp1, Afg3l2, Septin1, Akap17a, Rps3a, Pdlim1, Strip1, Pgam1, Rps8, Tbce, Stradb,
Ptpn11, Casp2, Ceacam1, Lsm5, Tubb4b, Minpp1, Uba2, Atp5mc3, Cebpd, Serbp1, Spcs3, Skap2, Mgmt, Snrpb, LOC685548, Stard7, Ap1s2, Cdc50a, Gripap1, Ptpn6, Usp33, Dync1i2, Gmfg, Tyrobp, Bnip3l,
Tsc22d4, Wdr1, Fbxo9, Ldhal1, Acaa2, Anp32e, Mfn2, Hip1r, Txn1, Rbis, Gpsm3, Atp2b1, Fth1, Ccl6, Chmp5, Hnrnpm, RGD1564906, Flna, Rmi1, Bri3, Vwf, Cdk1, St3gal6, Tmem50a, Cnot10,
Cert1, Atp6ap2, Trappc13, Lyl1, Igfbp5, Prc1, Tln1, Ubl3, Arl8b, Nipsnap3a, Lypla2, Pecr, Ywhah, Kel, Zup1, Ddx54, Tubb5, Rps20, Hmgn1, Vdac3, Rbbp7, Calm3, Hrg, Dnajc9, Fbxo7,
Txnip, Cdh1, Tagln2, Tada1, Mrfap1, Ctsf, Rab6a, Mtarc2, Cul3, Kmt2c, Tmed7, Rnpep, Churc1, Gbe1, Dennd5a, Hmgb2, Stk38, Tcp1, Rbpms2, Zfp36l1, Sub1, Cdk19, Wbp2, Snx3, Prmt2ip,
Prg2, Rbm39, Sirt7, Rbbp6, Ankrd13c, Ybx3, Cdk11bl1, Alas2, Ube2j2, C1qc, Fundc1, Copb2, Rere, Ifngr1, Mrpl28, Sh3bgrl3, Cr1l, Rsad2, Fhl1, Tnfsf13, Msl2, Stk10, Gabpb1, Zfp644, HIAT1,
Wdr13, B3GNT1, Eri1, Cbfb, Tspan3, Xpo7, Cops4, Pnp, Dhrs11, Rps19, Itpa, Btbd1, Jchain, Ttyh3, Slc40a1, Zfc3h1, Srgn, Calm2, Clk3, Mmp2, Ankmy2, Npy, Marchf6, Tuba1b, Ccni,
Ints14, Cd74, Tmed9, Smap2, Sypl1, Triobp, Notch2, Sptlc1, Vps72, Glul, Sf3b2, Rfc1, Snrpel1, Arf4, Rab24, Pik3cd, Msl1, Runx1, Fam98a, Tpm2, Ctla2a, Macroh2a1, Rpp14, Snx5

Down-regulated or lower (326):
Aanat, Abhd14b, Abtb2, Acp5, Acta2, Acyp1, Adam10, Adora1, Adra1b, Adra1d, Adra2b, Akap4, Akr1a1, Alox15, Alox5ap, Amfr, Anapc15, Anapc2, Apobec1, Araf, ARD1, Arf5, Arhgap8, Arhgdib, Arid2,
Arl4a, Arpc1b, Asic3, Asns, Tat, Atp1a3, Atp1b3, Atp5f1d, Atp5mc1, Atp5mc2, Atp5mf, Atp6v1c1, Baat, Bach1, Bloc1s2, Brd2, Bsdc1, Bsg, Cabp7, Capg, Capn15, Capn9, Ccdc174, Ccne1, Ccng1,
Ccr5, Cd320, Cd36, Cdc25b, Cdkn3, Chrna1, Chst10, Ciao2a, Cish, Clta, Cmtm7, Cndp1, Cnn2, Coa5, Col10a1, Col1a1, Col9a2, Cops9, Cotl1, Cox17, Cox7b, Cpeb4, Creg1, Crmp1, Csrp1,
Cyb561a3, Cyb5a, Cyp1a1, Cyp1b1, Cyp2c22, Dapk1, Dazap1, Ddx1, Deaf1, Dek, Dhrs1, Dohh, Dpf1, Dus1l, Dusp14, Dusp2, Eef1b2, Eef1e1, Eef1g, Efnb3, Eif2s1, Eif3g, Eif4a1, Eif4g2, Emc6,
Ewsr1, Exoc3l4, Exosc2, Ezh1, Fam89b, Folr1, Foxa3, Foxm1, Gabarap, Gatad2b, Gda, Gdi2, Gfra3, Ghdc, Gldc, Gna15, Grik5, Grm7, Gss, Gsta2, Gtpbp2, Gypc, H2az2, Haao, Hal,
Hemgn, Hipk1, Hipk3, Hmga2, Hnrnpa1, Hnrnpf, Hopx, Hp, Hpn, Hrk, Hspa5, Iah1, Ibsp, Id3, Idh3g, Ifit1, Il2rb, Inpp5f, Iqgap3, Isca1, Isca2, Isyna1, Jkamp, Jun, Katnbl1,
Kcna2, Khk, Kifc1, Kmt2b, Lamp1, Lamtor1, Laptm5, Lbr, Lcn2, Ldha, Lgals3, Limd2, Lrba, Lrg1, Lsp1, Ltb4r, Lyz2, Mag, Map2k5, Mbd3, Mcpt1, Mecp2, Mgat1, Mgat3, Mmgt2,
Mmp14, Mob2, Mov10, Mpp1, Mpst, Mrps5, Musk, Mxd3, Naxe, Ncaph2, Ncoa3, Ndufb8, Neu2, Nipsnap1, Nlgn2, Nop10, Nop53, Nptxr, Nrbp1, Nsa2, Nxt1, Odc1, Or7a38e, Orm1, Ostf1,
Otud3, P2rx2, P2rx7, P4hb, Pabir1, Padi3, Pcmtd2, Pcna, Pcsk7, Pcyt1a, Pfkl, Pgap6, Pglyrp1, Phospho1, Pip5k1c, Pkd2, Pklr, Plac8, Plat, Plcl2, Polr2c, Polr2i, Pom121, Ppm1f, Ppp1ca,
Ppp1cc, Prdx2, Prelid1, Prf1, Prph, Prpsap2, Psma1, Psmb3, Psmc4, Psmd13, Psmd3, Psmd4, Psme1, Pth2r, Ptpn7, Pts, Puf60, Pycard, Rabl6, Rai14, Raly, Ran, Rapsn, Rgr, Rhoc,
Rnaset2, Rnf26, Rpl10a, Rpl29, Rpl32, Rpl35a, Rpl39, Rps17, Rps5, Rpsa, Rrp7a, S100a4, S100a9, S100b, Samm50, Sap18, Sars1, Sdf2l1, Sdhb, Septin2, Serp1, Serpina3m, Serpini2, Sert1, Setd1a,
Shmt2, Slc14a1, Slc4a1, Slc6a11, Slc6a18, Slc7a7, Slk, Slpi, Smad5, Smco4, Sparc, Spc24, Srd5a3, Srsf5, Stmp1, Stx1b, Suox, Tacc3, Taldo1, Tcp11l2, Tfdp1, Thpol1, Tmcc2, Tmem86a, Tmpo,
Tnf, Tnfsf12, Tnpo3, Tor1b, Tp53, Tpsb2, Trak2, Trir, Trnt1, Tspan8, Ubl4a, Ubqln4, Ucp2, Uqcrh, Urah, Usp2, Usp7, Vamp2, Vipr1, Vom2r40, Vps51, Ybx1, Ypel3, Ywhag, Zfp787,
Zranb3
